# Lucanthone_NCI-H2122

Organism: Homo sapiens
Source: Harmonizome dataset Tahoe Therapeutics Tahoe 100M Perturbation Atlas
Set type: drug perturbation
Association: gene-drug perturbation associations by differential expression of gene following drug perturbation
Measurement: gene expression by RNA-seq

Lucanthone perturbation in NCI-H2122 cell line (Tahoe Therapeutics)

Increased expression (100):
GBE1 GOLGA4 SOD2 ASPH PLOD2 OGA HSP90AB1 NDRG1 FAM13A FNDC3B UBR4 NAMPT HNRNPA1 EFNA5 ELL2 ANO6 PDPK1 RBPJ CCNL1 TXNRD1 NPM1 RICTOR PTTG1IP VCL RPS3
FN1 SETD5 HSP90B1 KMT2E KYNU SERPINE1 EIF4A2 ATP1B1 EGLN3 PRELID2 GLG1 FAM168A VEGFA YWHAZ UBA6 TBC1D22A CD109 UBE2E2 UGDH GRB10 HILPDA APP CLTC CNOT4 CXCL8
HNRNPA2B1 TLK1 MYH9 EIF4G2 NGLY1 CANX HIF1A PMM2 SERINC1 NSMCE2 GRAMD1B EEF2 GFPT1 PRKCSH HELZ GAPDH HMGA2 AKR1C1 C3 DNAJC3 CALU ITGB1 TRA2A HIVEP2 APLP2
NUP58 DHX15 RAB10 RNF145 RALGAPA2 PTBP2 CNOT1 PFKFB4 NRIP1 NAP1L1 ZNF654 LIMCH1 SRP72 MYOF STRN3 CALM2 ZC3H11A GARS1 UBR5 CHD1 TNRC6B HOOK2 SLC6A6 PTK2 ARFGEF1

Decreased expression (100):
ATOSA, ATP2C2, PITPNC1, LAMC2, ITGA2, S100A9, BACE2, IGFBP3, SLC24A3, SEMA3C, MMAB, IFIH1, SOX4, MYO1E, STC1, AKAP13, ANTXR2, CEMIP, DSCAM, RAD51B, LRRFIP1, TPT1, SLC7A2, LPP, CEACAM5,
MCL1, IGF1R, RALA, CATSPERB, NR3C1, BMPR2, SMCHD1, CAPN2, SVIL, RAI14, MAP3K20, PRDM1, TMPRSS4, FOXP1, ARHGEF4, RFX7, OSMR, VGF, SEMA3A, KLF6, MAML3, MRPS6, MXD1, FOXO3, TANC2,
MUC16, PPP2R2C, KRT17, EPSTI1, RREB1, EPS8, NPEPPS, PTPRM, PLCB1, ZMYND8, ZC3HAV1, BPTF, SOS2, HLA-B, JUP, PPP1R12A, MAP3K5, RNF149, USP53, DLG1, PAG1, RAB11FIP1, RB1CC1, ACTN1, B2M,
TM4SF1, AKAP9, CDKAL1, PATJ, DOCK4, FZR1, PARD3, AP3B1, ERO1A, UBE2H, ETS2, SH3KBP1, MBD5, KMT2C, PARP14, AK1, MTUS1, RSAD2, GNB1, BTBD10, NIPSNAP2, BAZ2B, NHSL1, TRIP12, CDK13
